BRD-K99495107
Homo sapiens, Harmonizome dataset LINCS L1000 CMAP Chemical Perturbation Consensus Signatures

Set type: small molecule perturbation
Association: gene-small molecule associations by differential expression of gene following small molecule perturbation
Measurement: gene expression by L1000 assay

Increased expression (38):
PIP4K2B, PSMB3, SNORA21, PCGF2, CWC25, RPL19, ATG16L1, ANKRD36, AURKB, KIF14, CCT4, LASP1, HHAT, TNRC6B, FRMD4A, LINC02249, BORCS6, XAF1, PTPRC, GOLGA2P5, TGFB2, SCRN1, DZIP3, AMPD1, MED1,
ACSL5, NDUFAF5, SP100, RASAL2, SNU13, CD300A, PLA2G15, RNF167, XPNPEP1, SLF2, IFI44, ZDHHC6, ASPM

Decreased expression (36):
- TES (testin LIM domain protein)
- FASTKD5 (FASTK mitochondrial RNA regulator 5)
- PPP1R12B (protein phosphatase 1 regulatory subunit 12B)
- IPO13 (importin 13)
- MAN2B1 (mannosidase alpha class 2B member 1)
- MAP7 (microtubule associated protein 7)
- ACVR2B-AS1 (ACVR2B antisense RNA 1)
- ZNF552 (zinc finger protein 552)
- CNR2 (cannabinoid receptor 2)
- ALOXE3 (arachidonate epidermal lipoxygenase 3)
- ASCL3 (achaete-scute family bHLH transcription factor 3)
- DHCR7 (7-dehydrocholesterol reductase)
- INSIG1 (insulin induced gene 1)
- NPY6RP (neuropeptide Y receptor Y6, pseudogene)
- PSORS1C2 (psoriasis susceptibility 1 candidate 2)
- IREB2 (iron responsive element binding protein 2)
- COXFA4L2 (cytochrome c oxidase hypoxia associated subunit FA4L2)
- MEFV (MEFV innate immunity regulator, pyrin)
- TACC1 (transforming acidic coiled-coil containing protein 1)
- NIPAL3 (NIPA like domain containing 3)
- RNF123 (ring finger protein 123)
- AOC3 (amine oxidase copper containing 3)
- GLB1L2 (galactosidase beta 1 like 2)
- INHA (inhibin subunit alpha)
- TBC1D9B (TBC1 domain family member 9B)
- IMPA2 (inositol monophosphatase 2)
- VIL1 (villin 1)
- CPT2 (carnitine palmitoyltransferase 2)
- ANXA13 (annexin A13)
- NEU3 (neuraminidase 3)
- MVK (mevalonate kinase)
- NSDHL (NAD(P) dependent 3-beta-hydroxysteroid dehydrogenase NSDHL)
- CDIP1 (cell death inducing p53 target 1)
- ZNF528 (zinc finger protein 528)
- EFR3B (EFR3 homolog B)
- ZNF710 (zinc finger protein 710)
